# CPC006 SNUC4 6H-geldanamycin-10.0

Organism: Homo sapiens
Source: Enrichr library LINCS L1000 Chem Pert
Set type: genes differentially expressed after treatment with a drug or compound
Resource: https://clue.io/

Up-regulated or higher (73):
- ABHD2 (abhydrolase domain containing 2, acylglycerol lipase)
- ACAN (aggrecan)
- ACAP1 (ArfGAP with coiled-coil, ankyrin repeat and PH domains 1)
- ACLY (ATP citrate lyase)
- ADH5 (alcohol dehydrogenase 5 (class III), chi polypeptide)
- AGL (amylo-alpha-1,6-glucosidase and 4-alpha-glucanotransferase)
- AK2 (adenylate kinase 2)
- AKAP13 (A-kinase anchoring protein 13)
- ALDH9A1 (aldehyde dehydrogenase 9 family member A1)
- ALDOA (aldolase, fructose-bisphosphate A)
- ANKRA2 (ankyrin repeat family A member 2)
- AP1M2 (adaptor related protein complex 1 subunit mu 2)
- APEH (acylaminoacyl-peptide hydrolase)
- ARFRP1 (ARF related protein 1)
- ARL2BP (ARF like GTPase 2 binding protein)
- ARSD (arylsulfatase D)
- ATXN7L1 (ataxin 7 like 1)
- BLK (BLK proto-oncogene, Src family tyrosine kinase)
- BMAL1 (basic helix-loop-helix ARNT like 1)
- BUB1 (BUB1 mitotic checkpoint serine/threonine kinase)
- C1orf56 (chromosome 1 open reading frame 56)
- C5 (complement C5)
- CAPN10 (calpain 10)
- CASP1 (caspase 1)
- CASP10 (caspase 10)
- CD84 (CD84 molecule)
- CDHR1 (cadherin related family member 1)
- CFAP410 (cilia and flagella associated protein 410)
- CIB2 (calcium and integrin binding family member 2)
- CLEC1B (C-type lectin domain family 1 member B)
- CLN5 (CLN5 lysosomal BMP synthase)
- COL6A3 (collagen type VI alpha 3 chain)
- COLGALT2 (collagen beta(1-O)galactosyltransferase 2)
- CTRB2 (chymotrypsinogen B2)
- CTTN (cortactin)
- CUL9 (cullin 9)
- DEPDC1 (DEP domain containing 1)
- DICER1 (dicer 1, ribonuclease III)
- DYNLT1 (dynein light chain Tctex-type 1)
- EDA (ectodysplasin A)
- EPHA3 (EPH receptor A3)
- ERLIN1 (ER lipid raft associated 1)
- FN1 (fibronectin 1)
- FPGS (folylpolyglutamate synthase)
- FRS3 (fibroblast growth factor receptor substrate 3)
- FSCN1 (fascin actin-bundling protein 1)
- GOSR1 (golgi SNAP receptor complex member 1)
- HEG1 (heart development protein with EGF like domains 1)
- HNRNPF (heterogeneous nuclear ribonucleoprotein F)
- HSP90B1 (heat shock protein 90 beta family member 1)
- HSPH1 (heat shock protein family H (Hsp110) member 1)
- KRT84 (keratin 84)
- LARP1 (La ribonucleoprotein 1, translational regulator)
- LOXL1 (lysyl oxidase like 1)
- MELK (maternal embryonic leucine zipper kinase)
- MPC2 (mitochondrial pyruvate carrier 2)
- MVB12B (multivesicular body subunit 12B)
- PHGDH (phosphoglycerate dehydrogenase)
- POLG2 (DNA polymerase gamma 2, accessory subunit)
- PRKAG2 (protein kinase AMP-activated non-catalytic subunit gamma 2)
- RFPL2 (ret finger protein like 2)
- RPA2 (replication protein A2)
- SNX6 (sorting nexin 6)
- SPPL2B (signal peptide peptidase like 2B)
- SQOR (sulfide quinone oxidoreductase)
- STIMATE (STIM activating enhancer)
- TBP (TATA-box binding protein)
- TCF7 (transcription factor 7)
- TNFSF11 (TNF superfamily member 11)
- TRIM13 (tripartite motif containing 13)
- UGDH (UDP-glucose 6-dehydrogenase)
- YIPF2 (Yip1 domain family member 2)
- ZNF586 (zinc finger protein 586)

Down-regulated or lower (75):
LPCAT4 FLJ42627 ZNF93 ATP6V0A2 CAPRIN1 ELK4 SERPINA6 ANK2 ZNF84 NPM1 CEP164 IARS2 ACTL7A FCMR ZNRF4 ALOX5AP ARPC5 ZSCAN12 EDA IL16 SMC3 NCKAP1 P2RY14 CHKA CLCNKB
GTF2E2 ZRSR2 CR2 CRY2 MEIS3P1 ARHGAP19 ECEL1 ZNHIT1 NCK2 ZWILCH CALM1 KRT16 EIF1 ZWINT ETF1 ZSCAN5A RAB11B GNAT1 NOS2 ZSWIM1 ATF4 SLF2 NFKBIA FPR2 UGGT1
ZP2 GABBR2 KCNH6 DSP MAP2K2 POLR1HASP H2BC8 NBR1 P2RY2 PPP1R17 ESRP1 KIAA0509 BCL7A CDK10 ANGEL2 ZYX ZNF839 ZPBP MTMR7 RBM34 PTGES NCR3 ZSCAN2 ZSCAN18 CYTH1
